Gene set: Modafinil-325 mg/kg in Saline-Rat-Liver-1d
Species: Rattus norvegicus
Database: Enrichr library DrugMatrix
Set type: genes differentially expressed in rat or human cells and tissues after a compound
Resource: https://ntp.niehs.nih.gov/drugmatrix/

Up-regulated or higher (336):
Mgst1, Mgat3, Hspe1, Psmd4, Nedd8, Ibsp, Enpp2, Pold4, Lage3, Timm10, Nipsnap3a, Cldn3, Ssx2ip, Uba2, Macroh2a1, Adora3, Tuba1b, Gabarap, Atp5mc1, Timm17a, Chmp5, Psmd6, Slc48a1, Hadhb, Babam2,
Isyna1, Serp1, Pfdn5, Mrps7, Plpp2, C1qbp, Sc5d, Bcap31, Dnajc9, Rab11a, Asic3, Retreg1, Gda, Hbp1, Gbe1, Rita1, Tmem205, Mcrip2, Cmbl, Tmlhe, Pabir1, Rnf128, Ptgr1, Tmem248, Cyp2c6,
Tpp1, Chst10, Grpel1, Atp5pb, Wdr12, Dhdds, Glod5, Hacl1, Mrps23, Dnaja2, Phb2, S100a16, Adh1c, Pef1, Vps29, Psmb10, Cept1, Abcc3, Prps1, Eif2s1, Tubb4b, Rbis, Rps3a, Ppp2r1b, RGD1564906,
Mbd3, Kcna2, Nqo1, Tsku, Ttc1, Cdh1, Mrpl17, Ugt2b15, Cisd1, Tbce, Tmed7, Yipf1, Fabp7, Tyrobp, Kansl1l, Cth, Bzw1, Mag, Fam111a, Rpl23, Pgam1, Tmem223, Glyatl2, Mbl1, Cox14,
Snx3, Psme4, Acaa1b, Slc25a30, Gadd45gip1, Rpl6, Selenop, Psmb7, Afg3l2, Gstm1, Gsta3, Sf3b2, Npm1, Fmo5, Gstt3, Psma5, Cyp3a23-3a1, Degs1, Tfrc, Rpl12, Ube2l6, Herpud1, Rbks, Pgrmc1, Vdac2, Ppp1cb,
Tmem147, Acsm2, Emc3, Rps11, Cstb, Col18a1, Dsp, Vmp1, Rhoc, Mrps5, Ddc, Mrps25, Mrps12, Timm13, Plau, Mrps30, Hmgn3, Ncln, Erlin1, Stmn1, Timm23, Nsun2, Nap1l4, Ubl3, Dnajc15,
Sdf2l1, Atp6v1c1, RGD1561181, Selenbp1, Rack1, Msrb1, Cox7a2l, Ppp1ca, Ptcd3, Htra1, Itpa, Fkbp11, Cdk11bl1, Hao2, Comtd1, Timm21, Rps20, Gnpnat1, Rpl10a, Gdi2, Creg1, Ndufa5, Rpl39, Rps19, Ubqln1,
Pole4, Pdlim1, Zfp469, Txn1, Mrpl28, Actl6a, Cops9, Adprs, Timcc, UGT1A6, Sec11a, Dnajb9, Acadvl, Selenow, Dctpp1, Zfp354a, Tmt1a, Fkbp1a, Gclm, Apoa1, Ivns1abp, Acadm, Mrps27, Prc1, Manba,
Lamp1, Ddx27, Acsl4, Hmgcr, Ces1c, Mgmt, Plin3, Xirp1, Cd63, Ahcy, Bsg, Pnpt1, Aldh3a2, Ppa1, Pnpla2, Rab5if, Cyb5a, Gc, Psma2, Arf4, Ftcd, Eif3g, Pecr, Araf, Hspa8,
Pbld1, Nfe2l2, Ran, Decr1, Rps10, Tmem256, Nae1, Psme1, Adi1, Acaa2, Fech, Usp2, Eif2s2, Psmd3, Cope, Gstp1, Atp6v0b, Nubp1, Nlgn2, Dapk1, Baat, Snw1, Churc1, Psmd13, Hprt1,
Smad5, Eif5, Acy1, Macrod1, Nxt1, Ndufb8, Pdcd6ip, Tcp1, Pgk1, Selenof, Anp32e, Prr14, Nr1i2, Abcb6, Csde1, Gsta2, Guk1, Alb, Cdc42, Ube2b, Timm8a1, Btf3, Idi1, Tprg1l, Rbbp7,
Tacr1, Sar1b, Cavin3, Sub1, Cpt1a, Gsr, Atp13a1, Naxe, Mrpl16, Rps17, Sert1, Rps15, Slc22a1, Capn15, Rpsa, Mrpl50, Fam98a, Atp5mc3, Kiaa1191, Higd2a, Atp5f1d, Banf1, RT1-Da, Immt, Alad,
Jagn1, Puf60, Bola1, Adh4, Nptxr, Tmem14c, Ldha, Tollip, Prelid1, Cidea, Slc2a2, Eif4a1, Hikeshi, Ephx1, Dram2, Nipsnap1, Rexo2, Arl6ip5, Akr7a3, Psma6, RGD1563521, Cdk1, Zfand6, Smim14, Slc40a1,
C1h11orf58, Usp18, Popdc2, Gars1, Mmp2, Gfm1, Pnp, Pfdn1, Dhrs1, Scn4a

Down-regulated or lower (264):
Dlc1, Upb1, Fabp1, C9, Acox1, Csrp1, Cops6, Pgap6, Fah, Apcs, Sparc, Fgb, Sult2a1, Serpina3m, Oaf, H1f0, Vkorc1, Arg1, Kynu, Mpc1, Shfl, Pklr, Fmo1, Kank1, Prkd3,
Osgin1, Lamp2, Acyp1, As3mt, Cdc50a, Avpr1a, Acly, Sdc2, Rarres2, Slc37a4, Hspa5, Peli1, Cbs, Ndufs2, Nit2, Rpl10, Ndufa3, Azgp1, Rnf130, C5l1, Cpb2, Atp5f1a, Acox2, Tsc22d1, Tmbim6,
Lhpp, Nnt, Sult1a1, Cxcl12, Abcb11, Acsl1, Nsdhl, Pemt, Ccdc47, Gjb1, Acss2, Prph, Pts, C2, Otc, Swi5, Rnf10, Stac3, Ca3, Lrp1, Serping1, Pdia4, Mtarc1, Pxmp2, Napa,
Aldh6a1, Prodh1, Mrps33, Notch2, Ndufb5, Cyp2f4, Slc27a2, Dmgdh, Cyp1a2, Rnls, Acadl, Fetub, Ppp1r3c, Nt5e, Fbp1, Dab2ip, Serpina3n, Srd5a1, Acads, Nudt7, Mat1a, St3gal6, Xylb, Aif1, Ang,
Ugp2, Serpina10, Dgat2, Apoa2, Ivd, Cyp4f6, Fahd2a, Sult1e1, Lipc, C13h1orf115, Hsd17b6, SULT1C1, Ctdsp1, Pdia3, Ccl6, Serpina11, Arap1, Reep6, Pttg1ip, Pccb, Nedd4, Tmem150a, Psmg1, Zfp36l1, RGD1565157,
LOC685548, Tmed9, Scp2, Rida, G6pc1, Esd, Prodh2, Secisbp2l, Gnmt, Alas2, Abca8a, F10, Insig2, Cyp2e1, Aspg, Serpina3c, Itih4, Hp, P4hb, Vegfa, Bach1, Rps8, Ebp, Spp2, Rnase4,
Cyp3a18, Pyroxd2, Ethe1, Eef2, Tpt1, Slc25a25, Tm4sf4, Enpep, Fbxw5, Etfb, Atp5f1c, Plg, Pigr, Mrpl14, RGD1565889, Urah, Itih3, Os9, Plaat3, Cp, Pth2r, Bckdhb, Rbp1, Pon1, Nrep,
Abcc6, Apoc1, Prdx4, Hadh, Pah, Amfr, Adra2b, Amacr, Glul, Wbp1l, Cpq, Apoa5, C4bpa, Ece1, Dnase1l3, Gamt, Cox7b, Reln, Xpo7, Gls2, Rbm8a, Cd302, Ndufb7, Wfdc2, Cdo1,
Slco2b1, Cfi, Stard10, Cyp2a2, Apoe, Carhsp1, Map2k5, Uqcrh, Slc25a3, Mrfap1, Rab38, Park7, C1qb, Serpind1, Sod1, Eci3, Hrg, Slc10a1, Ndufb10, Hsbp1, Cyp2c11, Wbp2, Papss2, Comt, Fasn,
Tst, Vtn, Myh9, Isca2, Fth1, Sumo3, Nr1h4, C3, Cyp7a1, Kmo, Aadat, Lcat, Smpd1, C4bpb, Txnip, Mgat4b, Cideb, Vdac3, Pck1, Dpyd, Uox, Plbd1, Slc22a7, Hal, Depp1,
Agt, Icam1, Adtrp, Mrps16, Slco1a1, G0s2, Dhtkd1, Echs1, HSD3B, Ctsc, Enpp3, Slc19a2, Tnfaip1, Gckr
